# LJP007 A549 24H-tivantinib-1.11

Organism: Homo sapiens
Source: Enrichr library LINCS L1000 Chem Pert
Set type: genes differentially expressed after treatment with a drug or compound
Resource: https://clue.io/

Up-regulated or higher (5):
GADD45A PODXL H1-2 H2BC5 FOSL1

Down-regulated or lower (8):
BAMBI CDK1 CDK2 FGFR3 PRKCH SNAP25 TOP2A UBE2C
